Gene list: TUT4
Species: Homo sapiens
Database: Harmonizome dataset CM4AI KOLF21J CRISPRi Gene Perturbation Atlas
Set type: gene perturbation
Association: gene-gene perturbation associations by differential expression of gene A following perturbation of gene B
Measurement: gene expression by RNA-seq

Increased expression (240):
HLX, LRRC55, PAX3, OLFM4, GRIA2, NUGGC, KCNMB1, GPR26, FHL5, BRINP2, SUSD2, GJB3, OSGIN1, CARD18, MAP3K7CL, ROBO4, ADGRE3, SERPINA11, HEATR9, GFRA3, TNNI2, MBLAC1, HORMAD1, ADAMTSL5, BHLHE40,
FAM81B, SNAI2, R3HDML, CD34, AMPD1, RAB7B, LANCL3, CEACAM20, IL33, BANF2, MS4A6A, SMCO3, SLC28A2, CELA1, CD68, CLEC5A, WNT8B, B3GNT8, GYS2, TNFSF4, CLCF1, WAS, MMP10, TMPRSS11D, LY6S-AS1,
CABCOCO1, LORICRIN, STYXL2, NECTIN4, EIF2S3B, MT3, LTB4R2, RHCG, FAM220A, LY6S, VXN, MPIG6B, LINC02268, MDFIC2, CD8B2, CTXND1, SMIM31, LY6L, CFAP276, CPHXL, CFAP206, H2BC3, ADRB3, TMEM40, LECT2,
APOBEC1, TPTE, HPR, CRLF2, PTPRH, OR5H6, HDC, ELAVL4, TAS2R3, GJD2, CELA2A, SPATA25, GCSAM, DYNLRB2, CLEC6A, ACE2, PCDHGC3, ZAR1L, VCX3B, C9, C7orf57, TMEM212, KCTD4, KCNS1, MAMLD1,
CHI3L2, SCARF1, KLK11, HS3ST6, GTF2A1L, BLID, CPZ, PCDHA11, ANKRD53, NGFR, COL11A2, PIP, TCF21, TBC1D21, C9orf57, LRRC32, TEKT1, MORC1, HCRT, EFCAB3, DPRX, CXCR6, ADAM7, OPRK1, OXGR1,
IL36R, FIBIN, DNAJB13, ENTPD2, NUPR1, PCDHGB2, SHISA8, VAX2, LMOD2, SUN3, SP100, PSORS1C1, CCDC78, CLCNKA, TMEM156, GJC2, FCER1G, TTC36, BPIFC, VMO1, TGM2, SLX1B, XCR1, LY6G6C, GREM1,
PHACTR3, ZPLD1, NXF3, FKBP1C, HLA-G, RASA4, TPPP2, CLEC9A, PLA2G12B, NR2E1, LST1, INSM1, GPR68, SEL1L2, CYP2C19, CHAT, SLN, ITPKA, RERGL, OR13G1, LRRC25, KCNJ15, TRPM5, TSLP, OVGP1,
TTBK1, PLCZ1, DCAF12L1, AUTS2, REEP5, MMP28, AP1M2, TLCD3A, ADGRL4, TEX46, SCN3B, SPOCD1, FGF18, CCR10, TINCR, TRPC6, FMO3, CXCL17, TMEM204, TP73, AMN1, PLAGL1, GATD3, ANKRD50, SLC38A5,
CHD6, STAM2, BBS10, IQCH, SMYD4, LSM2, XNDC1N, COX7C, SOCS3, SOAT1, GUCY2C, PTPRQ, RPL12, ZNF440, PAFAH2, PLOD3, GLMN, NICOL1, HNRNPA1L3, CLIC4, DMXL2, HSDL1, NPAT, SHISA6, MT1X,
NMRK1, DCAF17, CEP95, LCORL, EDA2R, HCFC2, UMAD1, CTDP1, ERCC3, IDE, UQCR11, SMO, RRM2B, EMP3, ISG20

Decreased expression (108):
RAB36, IFIT2, SV2C, SPMIP11, ZNF541, CLDN23, C17orf107, KPNA7, IL18R1, FOXN4, CD177, PXDC1, AOC3, DAND5, FRMPD2, TMEM100, GOLGA6C, C22orf31, SP140L, PNMA8C, ZNF593OS, PCDHB14, GJA4, IQCN, P2RX1,
LMOD3, UBA7, TLE6, CD53, ZNF285, TNNI1, ATP6V1G2, PSAP, ATP2A1, GPAM, NRG2, RIOX1, SBK2, PKD1L3, VRK2, TMEM79, HCN4, PKD1L1, TADA3, GRIPAP1, RINT1, INO80B, PPCS, NUDT4B, VDAC3,
CIBAR1, ABCC8, ZNF469, RPUSD4, ZNF230, ATXN1L, RBP5, CDH13, CLN3, TBC1D13, NT5DC2, TUT4, CEP250, PDGFB, NTAQ1, KCNH5, PRR15, ADORA2A, SP2, FYRD1, NPTN, RAB11FIP1, HTR1A, DYNC1LI2, LRCH1,
NUP210, GET4, PCDHGB7, FLNB, GMPPB, MASP2, GDF3, CYP19A1, NUP133, ADGRB2, SOX3, SAT1, ADPRS, HSD17B14, TMEM43, ZC3H7A, TAF7, MFSD12, ATPSCKMT, GDAP1, PRPF40B, CAPNS1, NXT1, EIF4EBP3, TMTC2,
GSE1, SCGB3A2, RAD51, ETNK2, SERAC1, NALCN, DCAKD, TSEN54
